Set: Epirubicin (hydrochloride)_RKO
Species: Homo sapiens
Database: Harmonizome dataset Tahoe Therapeutics Tahoe 100M Perturbation Atlas
Description: Epirubicin (hydrochloride) perturbation in RKO cell line (Tahoe Therapeutics)
Set type: drug perturbation
Association: gene-drug perturbation associations by differential expression of gene following drug perturbation
Measurement: gene expression by RNA-seq

Increased expression (100):
- MDM2 (MDM2 proto-oncogene)
- RPS6 (ribosomal protein S6)
- ASCC3 (activating signal cointegrator 1 complex subunit 3)
- POLR2A (RNA polymerase II subunit A)
- PABPC1 (poly(A) binding protein cytoplasmic 1)
- RRM2B (ribonucleotide reductase regulatory TP53 inducible subunit M2B)
- BCL2L1 (BCL2 like 1)
- LAMB3 (laminin subunit beta 3)
- PTMA (prothymosin alpha)
- TNFRSF10B (TNF receptor superfamily member 10b)
- RPS8 (ribosomal protein S8)
- TPT1 (tumor protein, translationally-controlled 1)
- RPL12 (ribosomal protein L12)
- EEF2 (eukaryotic translation elongation factor 2)
- RPS12 (ribosomal protein S12)
- FTL (ferritin light chain)
- EEF1A1 (eukaryotic translation elongation factor 1 alpha 1)
- ARID4B (AT-rich interaction domain 4B)
- RPL7A (ribosomal protein L7a)
- ZFAND3 (zinc finger AN1-type containing 3)
- ARHGAP21 (Rho GTPase activating protein 21)
- RPL7 (ribosomal protein L7)
- TEAD1 (TEA domain transcription factor 1)
- RPS19 (ribosomal protein S19)
- TIGAR (TP53 induced glycolysis regulatory phosphatase)
- NAP1L1 (nucleosome assembly protein 1 like 1)
- SRPK2 (SRSF protein kinase 2)
- CCNL1 (cyclin L1)
- KDM3A (lysine demethylase 3A)
- EPB41L2 (erythrocyte membrane protein band 4.1 like 2)
- RPL37A (ribosomal protein L37a)
- KDM6A (lysine demethylase 6A)
- RPL4 (ribosomal protein L4)
- PRRC2C (proline rich coiled-coil 2C)
- TRIO (trio Rho guanine nucleotide exchange factor)
- RPL8 (ribosomal protein L8)
- XPC (XPC complex subunit, DNA damage recognition and repair factor)
- DDB2 (damage specific DNA binding protein 2)
- REV3L (REV3 like, DNA directed polymerase zeta catalytic subunit)
- RPLP1 (ribosomal protein lateral stalk subunit P1)
- RPL26 (ribosomal protein L26)
- HSP90AB1 (heat shock protein 90 alpha family class B member 1)
- CAMTA1 (calmodulin binding transcription activator 1)
- RBM39 (RNA binding motif protein 39)
- RPL35A (ribosomal protein L35a)
- B2M (beta-2-microglobulin)
- NAMPT (nicotinamide phosphoribosyltransferase)
- TRPC4AP (transient receptor potential cation channel subfamily C member 4 associated protein)
- RPS17 (ribosomal protein S17)
- ZNF654 (zinc finger protein 654)
- EIF1 (eukaryotic translation initiation factor 1)
- TAF3 (TATA-box binding protein associated factor 3)
- ARL6IP1 (ARL6 interacting reticulophagy regulator 1)
- RPS2 (ribosomal protein S2)
- RB1CC1 (RB1 inducible coiled-coil 1)
- TPM4 (tropomyosin 4)
- TOP1 (DNA topoisomerase I)
- OGA (O-GlcNAcase)
- HLA-B (major histocompatibility complex, class I, B)
- PRRC2B (proline rich coiled-coil 2B)
- ASTN2 (astrotactin 2)
- OLA1 (Obg like ATPase 1)
- CSNK1G1 (casein kinase 1 gamma 1)
- FBXO22 (F-box protein 22)
- CALM2 (calmodulin 2)
- RPL13A (ribosomal protein L13a)
- GNAS (GNAS complex locus)
- TNPO3 (transportin 3)
- NUP58 (nucleoporin 58)
- KIF5B (kinesin family member 5B)
- HIF1A (hypoxia inducible factor 1 subunit alpha)
- HLA-A (major histocompatibility complex, class I, A)
- UBR5 (ubiquitin protein ligase E3 component n-recognin 5)
- RPL11 (ribosomal protein L11)
- RPS3 (ribosomal protein S3)
- ATP13A3 (ATPase 13A3)
- HSP90B1 (heat shock protein 90 beta family member 1)
- HELZ (helicase with zinc finger)
- PPP2R5E (protein phosphatase 2 regulatory subunit B'epsilon)
- HMGB2 (high mobility group box 2)
- ZMAT3 (zinc finger matrin-type 3)
- BBX (BBX high mobility group box domain containing)
- RPL35 (ribosomal protein L35)
- SRRM2 (serine/arginine repetitive matrix 2)
- RPS13 (ribosomal protein S13)
- TAX1BP1 (Tax1 binding protein 1)
- FNDC3B (fibronectin type III domain containing 3B)
- NPM1 (nucleophosmin 1)
- FRYL (FRY like transcription coactivator)
- ARFGEF2 (ARF guanine nucleotide exchange factor 2)
- DERA (deoxyribose-phosphate aldolase)
- RPL30 (ribosomal protein L30)
- RPL32 (ribosomal protein L32)
- MEF2A (myocyte enhancer factor 2A)
- TAF1D (TATA-box binding protein associated factor, RNA polymerase I subunit D)
- PRPF40A (pre-mRNA processing factor 40A)
- RPS27 (ribosomal protein S27)
- RSRC2 (arginine and serine rich coiled-coil 2)
- OSBPL8 (oxysterol binding protein like 8)
- E2F7 (E2F transcription factor 7)

Decreased expression (100):
- DLC1 (DLC1 Rho GTPase activating protein)
- SEMA3A (semaphorin 3A)
- NAV3 (neuron navigator 3)
- ZNF438 (zinc finger protein 438)
- FRMD6 (FERM domain containing 6)
- PBX3 (PBX homeobox 3)
- ARHGAP22 (Rho GTPase activating protein 22)
- BNC2 (basonuclin zinc finger protein 2)
- ABL2 (ABL proto-oncogene 2, non-receptor tyrosine kinase)
- FRMD4A (FERM domain containing 4A)
- ZEB1 (zinc finger E-box binding homeobox 1)
- ITGB1 (integrin subunit beta 1)
- POTEF (POTE ankyrin domain family member F)
- TTR (transthyretin)
- IMMP2L (inner mitochondrial membrane peptidase subunit 2)
- NABP1 (nucleic acid binding protein 1)
- ANK2 (ankyrin 2)
- PHC2 (polyhomeotic homolog 2)
- DGKI (diacylglycerol kinase iota)
- FLNB (filamin B)
- FHIT (fragile histidine triad diadenosine triphosphatase)
- SP100 (SP100 nuclear body protein)
- SMYD3 (SET and MYND domain containing 3)
- UAP1 (UDP-N-acetylglucosamine pyrophosphorylase 1)
- NAV2 (neuron navigator 2)
- AGO2 (argonaute RISC catalytic component 2)
- IQCJ-SCHIP1 (IQCJ-SCHIP1 readthrough)
- LPP (LIM domain containing preferred translocation partner in lipoma)
- ASPH (aspartate beta-hydroxylase)
- RAD51B (RAD51 paralog B)
- HMGA2 (high mobility group AT-hook 2)
- JMJD1C (jumonji domain containing 1C)
- SERPINE1 (serpin family E member 1)
- C2CD2 (C2 calcium dependent domain containing 2)
- MAPKAP1 (MAPK associated protein 1)
- DIAPH2 (diaphanous related formin 2)
- MCTP1 (multiple C2 and transmembrane domain containing 1)
- HMGA1 (high mobility group AT-hook 1)
- AHNAK (AHNAK nucleoprotein)
- GALNT18 (polypeptide N-acetylgalactosaminyltransferase 18)
- SLC38A2 (solute carrier family 38 member 2)
- STAT1 (signal transducer and activator of transcription 1)
- MTAP (methylthioadenosine phosphorylase)
- PPP1R9A (protein phosphatase 1 regulatory subunit 9A)
- IFI16 (interferon gamma inducible protein 16)
- LRBA (LPS responsive beige-like anchor protein)
- SFPQ (splicing factor proline and glutamine rich)
- EXT1 (exostosin glycosyltransferase 1)
- AGAP1 (ArfGAP with GTPase domain, ankyrin repeat and PH domain 1)
- ANKRD17 (ankyrin repeat domain 17)
- DDAH1 (dimethylarginine dimethylaminohydrolase 1)
- TBL1XR1 (TBL1X/Y related 1)
- CALD1 (caldesmon 1)
- P4HB (prolyl 4-hydroxylase subunit beta)
- IARS1 (isoleucyl-tRNA synthetase 1)
- MMAB (metabolism of cobalamin associated B)
- SBF2 (SET binding factor 2)
- GFPT2 (glutamine--fructose-6-phosphate transaminase 2)
- HDAC9 (histone deacetylase 9)
- INTS6 (integrator complex subunit 6)
- LDHA (lactate dehydrogenase A)
- GBE1 (1,4-alpha-glucan branching enzyme 1)
- MYRFL (myelin regulatory factor like)
- SHANK1 (SH3 and multiple ankyrin repeat domains 1)
- SAMD4A (sterile alpha motif domain containing 4A)
- ALCAM (activated leukocyte cell adhesion molecule)
- WNT2B (Wnt family member 2B)
- EIF2AK2 (eukaryotic translation initiation factor 2 alpha kinase 2)
- CCDC91 (coiled-coil domain containing 91)
- VPS13B (vacuolar protein sorting 13 homolog B)
- AEBP2 (AE binding protein 2)
- TRMT11 (tRNA methyltransferase 11)
- USP34 (ubiquitin specific peptidase 34)
- SUPT3H (SPT3 homolog, SAGA and STAGA complex component)
- CMSS1 (cms1 ribosomal small subunit homolog)
- ZC3H12B (zinc finger CCCH-type containing 12B)
- TAS2R14 (taste 2 receptor member 14)
- CAMKMT (calmodulin-lysine N-methyltransferase)
- LRMDA (leucine rich melanocyte differentiation associated)
- MSH4 (mutS homolog 4)
- TRPS1 (transcriptional repressor GATA binding 1)
- ARHGEF28 (Rho guanine nucleotide exchange factor 28)
- DST (dystonin)
- RIGI (RNA sensor RIG-I)
- VEPH1 (ventricular zone expressed PH domain containing 1)
- MCL1 (MCL1 apoptosis regulator, BCL2 family member)
- MDN1 (midasin AAA ATPase 1)
- ZZZ3 (zinc finger ZZ-type containing 3)
- CPQ (carboxypeptidase Q)
- NAA15 (N-alpha-acetyltransferase 15, NatA auxiliary subunit)
- STAU2 (staufen double-stranded RNA binding protein 2)
- SLC20A2 (solute carrier family 20 member 2)
- MAML3 (mastermind like transcriptional coactivator 3)
- ARMH4 (armadillo like helical domain containing 4)
- GATAD2A (GATA zinc finger domain containing 2A)
- ADTRP (androgen dependent TFPI regulating protein)
- ITPR1 (inositol 1,4,5-trisphosphate receptor type 1)
- ASAP2 (ArfGAP with SH3 domain, ankyrin repeat and PH domain 2)
- CAPRIN2 (caprin family member 2)
- PITPNC1 (phosphatidylinositol transfer protein cytoplasmic 1)
